Set: Chlorpromazine-18 mg/kg in Water-Rat-Liver-1d
Species: Rattus norvegicus
Database: Enrichr library DrugMatrix
Set type: genes differentially expressed in rat or human cells and tissues after a compound
Resource: https://ntp.niehs.nih.gov/drugmatrix/

Up-regulated or higher (276):
Ppm1f, Setd1a, Adtrp, Pfdn1, Acaa1b, Fh, Cyp2c6, Hdip1, Nlgn2, Smad5, Capn15, Nipsnap1, Mgat3, Nrep, Babam2, Kmt2b, Atp6v0b, Sdhb, Fabp7, Gsta2, Isg20l1, Msrb1, Pccb, Timm10, Glul,
Atp5f1a, Mpst, Banf1, Tacr1, Mtus1, Luc7l2, Eif2s1, Rhoc, Pbld1, Vps51, Comt, Nradd, Hoga1, Usp3, Spon2, Myo9a, Dapk1, Ca3, Gldc, Pdia5, Pold4, Rpl23, Naxd, Gorasp1, Mbl1,
Ran, Pklr, Pkd2, Ces1e, Slc22a7, Rbm25l1, Vps33b, Ftcd, Creb1, Plg, Ccng1, Leng9, Nupr1, Sh2b1, Churc1, Rdh7, Ibsp, Psmd6, Scn4a, Prph, Jtb, Fetub, Olig1, Srsf5, Hrg,
Zranb3, Bet1, Tmt1a, Retreg1, Rida, Hspa8, Rai14, SULT1C1, Atp1a3, Lrp1, Mrps5, Yrdc, Slc16a1, Gstt3, Cpb2, Faap24, Fth1, Ndufb5, Mbd3, Prkd3, Cox14, Araf, Txn1, Sars1, Amacr,
Cyp2e1, Atp5mc3, Tm4sf4, Alpk3, Dcxr, Slc38a3, Serpind1, Ube2b, Vipr1, Sstr2, Stat3, Marchf9, Tgoln2, Anapc2, Tmem14c, Itih3, Slc28a1, Macrod1, Serpina11, Ddx24, Gls2, C5h1orf50, Psmb7, Kcna2, Abcc2,
Icam1, Slpi, Ccr5, Depp1, Trnt1, Capn9, Urah, Cyp1a1, Hexa, Washc3, Slc25a30, Fmo5, Abhd2, Tbca, Gatad2b, Abat, Npc2, Pld2, Pabir1, Xirp1, Gnpnat1, Alb, Sqor, Pgap6, Mcee,
Flna, Mobp, Psmb10, Bckdhb, Dram2, Pip5k1c, Gne, Psmb3, Rpl18, Spp2, Ppp4r3a, C4bpb, Prap1, Hnrnpf, Aldh6a1, Rpl32, Orm1, Eef1b2, Serpina3c, Acsl4, Polr2i, Dusp11, Lage3, Rarres2, Itih4,
C9h2orf69, Grhpr, Ndufs2, Emc3, Asxl1, Slc7a12, Ndufb8, Uxt, Selenop, Erlin1, Apoa1, Tnfrsf1a, RGD1309362, Rcl1, Pgs1, Manf, Nme3, Ndufb7, Pcna, Cxcl16, Adra1b, Timm13, Dpys, Tnf, Baat,
Chst10, Slc14a2, Tusc3, Zfand6, B3gnt7, G6pc1, Rpl39, Cul3, Aspg, Tnfrsf11b, Cisd1, Sod1, Serpina10, Cox7b, Sec22b, Arhgap8, Atp5f1c, Tcp1, Myd88, Tln2, Ptpn7, Jade1, Hpn, Slc4a1, Gpha2,
Cyp1a2, Asic3, Katnbl1, Hsd17b2, Lrp11, RGD1565889, Serping1, Aox1, Pcsk7, C3, Hspe1, Ivd, Gnmt, Shmt2, Hadhb, Rps3a, Fgb, Usp2, Slc2a2, Papss1, G0s2, Ceacam9, Herpud1, LOC690257, Amfr,
Atp5po, Cp, Glyatl2, Ghdc, Foxa3, Eif2s2, Tmem256, Plau, Inpp5b, Col18a1, Slc10a1, Cyp1b1, Mat1a, Cept1, Sds, Fahd1, Mtarc2, Cpt1a, Cxcl1, Grpel1, Rpl6, Puf60, Cnppd1, Psmd4, P2rx2,
Alad

Down-regulated or lower (324):
Aadat, Abcb6, Abcc6, Abhd8, Abi1, Acaa2, Acads, Acat1, Acly, Acox2, Acp2, Acsl1, Acsl3, Acss2, Acta2, Acy1, Adh1c, Adi1, Adora3, Ak3, Akr1a1, Akr1c14, Akr1d1, Akr7a3, Aldh3a2,
Ankrd13c, Apcs, Apoa2, Apoc1, Apoe, Arap1, Arhgef19, Arl8b, Asgr1, Atosa, Atp2b1, Atp5f1d, Atp5mc1, Atp5mc2, Atp6ap2, Avpr1a, Azgp1, Bkgd, Bmal1, Bmp1, C1qb, C1qc, C2, C4bpa, Canx,
Carhsp1, Cavin3, Cbs, Ccdc47, Ccl6, Cd14, Cd74, Cdc42, Cdc50a, Cdh1, Cdo1, Ceacam1, Cebpa, Cela1, Cfi, Chka, Cib1, Cideb, Cldn3, Clu, Cmtr1, Coa5, Copb2, Cops9, Cox5a,
Creg1, Csad, Cstb, Cth, Ctsc, Cxcl12, Cxxc5, Cyb5a, Cycs, Cyp2a2, Cyp2c11, Cyp2c22, Cyp2f4, Cyp3a18, Cyp4f6, Cyp51, Dab2ip, Ddc, Ddx1, Dgat2, Diaph1, Dnajc15, Dnajc3, Dpp4, Dpyd,
Dstn, Dusp3, Dync1i2, Ebp, Eef2, Ei24, Eif4g2, Eif5, Enpep, Ephx1, Esd, F10, Fabp1, Fads1, Fasn, Fbxo9, Fbxw5, Fkbp11, Gamt, Gbe1, Gc, Gck, Gckr, Gclc, Gclm,
Gda, Gjb1, Gk, Glod5, Gstm1, Gsta3, Haao, Hadh, Hao2, Hmga2, Hmgn1, Hp, Hprt1, Hsd17b6, HSD3B, Hspa5, Iah1, Igfbp3, Immt, Insig2, Irf2bpl, Kank1, Klf9, Kynu, Lamp2, Lamtor2,
Laptm4b, Ldha, Ldhal1, Lhpp, Lman1, LOC100125365, LOC100910973, LOC120101643, LOC685548, Magt1, Maob, Map2k5, Marchf6, Mdh2, Mfn2, Mgmt, Mgst1, Micos10, Mif, Mpnd, Mrps35, Mrps7, Msmo1, Mtarc1, Mterf4,
Mvd, Myh9, Napa, Ndufa3, Ndufa5, Ndufs7, Nfatc4, Nfe2l2, Nfib, Ninj1, Nipsnap3a, Nme2, Nnt, Nomo1, Notch2, Nsdhl, Nt5e, Nudt4, Otc, P4hb, Pah, Papss2, Parp16, Pdia3, Pdia4,
Pecr, Pemt, Pgk1, Pgrmc1, Phb2, Pigr, Pitpnb, Pkdcc, Plbd2, Plin3, Plpp3, Pmpca, Pmvk, Pnrc1, Pnrc2, Polg2, Pon1, Popdc2, Ppa1, Ppp1r3c, Prdx1, Prdx4, Prelid1, Proc, Psma4,
Psmd2, Psme2, Psmg1, Pts, Pttg1ip, Pxmp4, Qprt, Rab11a, Rack1, Rad23b, Rbis, Rbks, Rbp1, Rdh16, Reep6, Retsat, RGD1561181, Rnase4, Rnaset2, Rpl10a, Rpl12, Rpl29, Rps11, Rps15, Rps17,
Rps19, Rps20, Rps6, Rps8, Rpsa, RT1-Da, Sar1b, Sc5d, Sccpdh, Scp2, Sdf4, Secisbp2l, Selenow, Serp1, Serpina3m, Serpina3n, Sert1, Sigmar1, Slc25a3, Slc34a2, Slc38a2, Snrpb, Snw1, Snx3, Sod2,
Sparc, Sptbn1, Stac3, Stard10, Stmn1, Stmp1, Stt3b, Sult1e1, Sult2a1, Sumo3, Sypl1, Tagln2, Taldo1, Tars1, Tfrc, Tgm2, Tmbim6, Tmed10, Tmed7, Tmed9, Tmem205, Tmem53, Tmem97, Tram1, Tsc22d1,
Tsen34, Tsku, Tspan31, Tst, Ttc13, Ttn, Tubb4b, Ubl3, Ugdh, Upb1, Uqcrc2, Urod, Vamp4, Vdac3, Vkorc1, Vtn, Wbp1l, Wdr18, Wfdc2, Xpo7, Ybx1, Zfp36l1, Znrf1
